Organism: Homo sapiens
Source: Harmonizome dataset Tahoe Therapeutics Tahoe 100M Perturbation Atlas
Set type: drug perturbation
Association: gene-drug perturbation associations by differential expression of gene following drug perturbation
Measurement: gene expression by RNA-seq

Increased expression (100):
- HIVEP2 (HIVEP zinc finger 2)
- MACF1 (microtubule actin crosslinking factor 1)
- SLC38A2 (solute carrier family 38 member 2)
- HSP90AA1 (heat shock protein 90 alpha family class A member 1)
- FMNL2 (formin like 2)
- DYNC1H1 (dynein cytoplasmic 1 heavy chain 1)
- MAP4K4 (mitogen-activated protein kinase kinase kinase kinase 4)
- CRIM1 (cysteine rich transmembrane BMP regulator 1)
- UBR5 (ubiquitin protein ligase E3 component n-recognin 5)
- RTN4 (reticulon 4)
- RICTOR (RPTOR independent companion of MTOR complex 2)
- SMAD3 (SMAD family member 3)
- RIGI (RNA sensor RIG-I)
- HERC4 (HECT and RLD domain containing E3 ubiquitin protein ligase 4)
- LOC112694756 (uncharaterized LOC112694756)
- HNRNPU (heterogeneous nuclear ribonucleoprotein U)
- BDP1 (BDP1 general transcription factor IIIB subunit)
- PALM2AKAP2 (PALM2 and AKAP2 fusion)
- FLNA (filamin A)
- ETNK1 (ethanolamine kinase 1)
- TTC3 (tetratricopeptide repeat domain 3)
- PRR16 (proline rich 16)
- DDX5 (DEAD-box helicase 5)
- TTC19 (tetratricopeptide repeat domain 19)
- STRN3 (striatin 3)
- RNF145 (ring finger protein 145)
- LUC7L3 (LUC7 like 3 pre-mRNA splicing factor)
- PSMD14 (proteasome 26S subunit, non-ATPase 14)
- SET (SET nuclear proto-oncogene)
- UAP1 (UDP-N-acetylglucosamine pyrophosphorylase 1)
- HSP90AB1 (heat shock protein 90 alpha family class B member 1)
- FXR1 (FMR1 autosomal homolog 1)
- GPC6 (glypican 6)
- G3BP1 (G3BP stress granule assembly factor 1)
- CNOT12 (CCR4-NOT transcription complex subunit 12)
- AHNAK (AHNAK nucleoprotein)
- UBR2 (ubiquitin protein ligase E3 component n-recognin 2)
- PAN3 (poly(A) specific ribonuclease subunit PAN3)
- PPIG (peptidylprolyl isomerase G)
- UBR4 (ubiquitin protein ligase E3 component n-recognin 4)
- ARIH1 (ariadne RBR E3 ubiquitin protein ligase 1)
- ITGB1 (integrin subunit beta 1)
- BIRC6 (baculoviral IAP repeat containing 6)
- MYH9 (myosin heavy chain 9)
- KLF12 (KLF transcription factor 12)
- SATB2 (SATB homeobox 2)
- EPC1 (enhancer of polycomb 1)
- TMTC2 (transmembrane O-mannosyltransferase targeting cadherins 2)
- SEPTIN2 (septin 2)
- AHNAK2 (AHNAK nucleoprotein 2)
- TXNRD1 (thioredoxin reductase 1)
- TMF1 (TATA element modulatory factor 1)
- EIF4G3 (eukaryotic translation initiation factor 4 gamma 3)
- RBM33 (RNA binding motif protein 33)
- EIF4G1 (eukaryotic translation initiation factor 4 gamma 1)
- CAMKMT (calmodulin-lysine N-methyltransferase)
- USP37 (ubiquitin specific peptidase 37)
- SSBP2 (single stranded DNA binding protein 2)
- STAT1 (signal transducer and activator of transcription 1)
- RNASEH2A (ribonuclease H2 subunit A)
- ITGA6 (integrin subunit alpha 6)
- ASAP2 (ArfGAP with SH3 domain, ankyrin repeat and PH domain 2)
- RBM25 (RNA binding motif protein 25)
- FTO (FTO alpha-ketoglutarate dependent dioxygenase)
- HIPK1 (homeodomain interacting protein kinase 1)
- PRPF8 (pre-mRNA processing factor 8)
- USP9X (ubiquitin specific peptidase 9 X-linked)
- TRRAP (transformation/transcription domain associated protein)
- ZNF292 (zinc finger protein 292)
- SPTAN1 (spectrin alpha, non-erythrocytic 1)
- ATP9B (ATPase phospholipid transporting 9B)
- MDGA2 (MAM domain containing glycosylphosphatidylinositol anchor 2)
- HERC1 (HECT and RLD domain containing E3 ubiquitin protein ligase family member 1)
- ZNF638 (zinc finger protein 638)
- ZC3H12B (zinc finger CCCH-type containing 12B)
- RAB21 (RAB21, member RAS oncogene family)
- LPP (LIM domain containing preferred translocation partner in lipoma)
- MBNL2 (muscleblind like splicing regulator 2)
- SDC2 (syndecan 2)
- ADAM17 (ADAM metallopeptidase domain 17)
- UBAC2 (UBA domain containing 2)
- SLC2A3 (solute carrier family 2 member 3)
- KLC1 (kinesin light chain 1)
- CORO1C (coronin 1C)
- MYO9A (myosin IXA)
- HELZ (helicase with zinc finger)
- HNRNPM (heterogeneous nuclear ribonucleoprotein M)
- CDC42BPB (CDC42 binding protein kinase beta)
- REV3L (REV3 like, DNA directed polymerase zeta catalytic subunit)
- TSPAN5 (tetraspanin 5)
- EGLN1 (egl-9 family hypoxia inducible factor 1)
- EGFR (epidermal growth factor receptor)
- CEP170 (centrosomal protein 170)
- HSPA9 (heat shock protein family A (Hsp70) member 9)
- TAF2 (TATA-box binding protein associated factor 2)
- FAM13A (family with sequence similarity 13 member A)
- JUN (Jun proto-oncogene, AP-1 transcription factor subunit)
- PIAS1 (protein inhibitor of activated STAT 1)
- SLC35F2 (solute carrier family 35 member F2)
- MSANTD4 (Myb/SANT DNA binding domain containing 4 with coiled-coils)

Decreased expression (100):
- PTMA (prothymosin alpha)
- VIM (vimentin)
- PHLDB2 (pleckstrin homology like domain family B member 2)
- HMGA2 (high mobility group AT-hook 2)
- TPT1 (tumor protein, translationally-controlled 1)
- LDHA (lactate dehydrogenase A)
- TAS2R14 (taste 2 receptor member 14)
- PITPNC1 (phosphatidylinositol transfer protein cytoplasmic 1)
- N4BP2L2 (NEDD4 binding protein 2 like 2)
- SLC25A37 (solute carrier family 25 member 37)
- FNDC3B (fibronectin type III domain containing 3B)
- GAPDH (glyceraldehyde-3-phosphate dehydrogenase)
- RPL37 (ribosomal protein L37)
- RAB7A (RAB7A, member RAS oncogene family)
- SIPA1L3 (signal induced proliferation associated 1 like 3)
- RAI14 (retinoic acid induced 14)
- EGR1 (early growth response 1)
- IGF2BP3 (insulin like growth factor 2 mRNA binding protein 3)
- SERPINE2 (serpin family E member 2)
- ANKHD1 (ankyrin repeat and KH domain containing 1)
- IGFBP3 (insulin like growth factor binding protein 3)
- HLA-B (major histocompatibility complex, class I, B)
- PLOD2 (procollagen-lysine,2-oxoglutarate 5-dioxygenase 2)
- POLR2A (RNA polymerase II subunit A)
- MCTP1 (multiple C2 and transmembrane domain containing 1)
- INTS6 (integrator complex subunit 6)
- PTK2 (protein tyrosine kinase 2)
- TNRC6B (trinucleotide repeat containing adaptor 6B)
- SDCCAG8 (SHH signaling and ciliogenesis regulator SDCCAG8)
- ZC3HAV1 (zinc finger CCCH-type containing, antiviral 1)
- HDAC9 (histone deacetylase 9)
- GNAS (GNAS complex locus)
- ZSWIM6 (zinc finger SWIM-type containing 6)
- ARHGEF12 (Rho guanine nucleotide exchange factor 12)
- RAD51B (RAD51 paralog B)
- POTEF (POTE ankyrin domain family member F)
- PRG2 (proteoglycan 2, pro eosinophil major basic protein)
- ZBTB20 (zinc finger and BTB domain containing 20)
- PCCA (propionyl-CoA carboxylase subunit alpha)
- HSP90B1 (heat shock protein 90 beta family member 1)
- RPL35A (ribosomal protein L35a)
- FMN1 (formin 1)
- ENO2 (enolase 2)
- SCFD1 (sec1 family domain containing 1)
- AOPEP (aminopeptidase O (putative))
- ANKRD17 (ankyrin repeat domain 17)
- RPL31 (ribosomal protein L31)
- SERPINE1 (serpin family E member 1)
- CALM1 (calmodulin 1)
- APLP2 (amyloid beta precursor like protein 2)
- VCL (vinculin)
- CDH4 (cadherin 4)
- NCOR1 (nuclear receptor corepressor 1)
- PARD3 (par-3 family cell polarity regulator)
- KCNMA1 (potassium calcium-activated channel subfamily M alpha 1)
- CELF1 (CUGBP Elav-like family member 1)
- TAOK3 (TAO kinase 3)
- RPS8 (ribosomal protein S8)
- GPHN (gephyrin)
- FNIP1 (folliculin interacting protein 1)
- DPYD (dihydropyrimidine dehydrogenase)
- NEDD4L (NEDD4 like E3 ubiquitin protein ligase)
- IER3 (immediate early response 3)
- GCC2 (GRIP and coiled-coil domain containing 2)
- PABPC1 (poly(A) binding protein cytoplasmic 1)
- ZCCHC7 (zinc finger CCHC-type containing 7)
- RPS13 (ribosomal protein S13)
- SH3KBP1 (SH3 domain containing kinase binding protein 1)
- MYO10 (myosin X)
- TAF1D (TATA-box binding protein associated factor, RNA polymerase I subunit D)
- RAB6A (RAB6A, member RAS oncogene family)
- SEMA3C (semaphorin 3C)
- RPLP1 (ribosomal protein lateral stalk subunit P1)
- NF1 (neurofibromin 1)
- PTPRG (protein tyrosine phosphatase receptor type G)
- TIMP2 (TIMP metallopeptidase inhibitor 2)
- SEMA4B (semaphorin 4B)
- HSPA5 (heat shock protein family A (Hsp70) member 5)
- IMMP2L (inner mitochondrial membrane peptidase subunit 2)
- CXCL8 (C-X-C motif chemokine ligand 8)
- P4HA1 (prolyl 4-hydroxylase subunit alpha 1)
- RTN3 (reticulon 3)
- RDX (radixin)
- MON2 (MON2 regulator of endosome-to-Golgi trafficking)
- USP15 (ubiquitin specific peptidase 15)
- HM13 (histocompatibility minor 13)
- ITPR2 (inositol 1,4,5-trisphosphate receptor type 2)
- C6orf62 (chromosome 6 open reading frame 62)
- GNB1 (G protein subunit beta 1)
- ATP2B1 (ATPase plasma membrane Ca2+ transporting 1)
- OSMR (oncostatin M receptor)
- BTG1 (BTG anti-proliferation factor 1)
- IFIT3 (interferon induced protein with tetratricopeptide repeats 3)
- WDR70 (WD repeat domain 70)
- NIPBL (NIPBL cohesin loading factor)
- MYL12A (myosin light chain 12A)
- TSC22D1 (TSC22 domain family member 1)
- MYO1E (myosin IE)
- WAC (WW domain containing adaptor with coiled-coil)
- CDK12 (cyclin dependent kinase 12)

Set: Clonidine (hydrochloride)_SW 1271
Clonidine (hydrochloride) perturbation in SW 1271 cell line (Tahoe Therapeutics)
